Organism: Homo sapiens
Source: Harmonizome dataset NIBR DRUG-seq U2OS MoA Box Gene Expression Profiles
Set type: drug perturbation
Association: gene-drug perturbation associations by differential expression of gene following drug perturbation
Measurement: gene expression by RNA-seq

Increased expression (11):
- RPL37A (ribosomal protein L37a)
- RPS27 (ribosomal protein S27)
- MYL12B (myosin light chain 12B)
- MFGE8 (milk fat globule EGF and factor V/VIII domain containing)
- RPS15 (ribosomal protein S15)
- FAU (FAU ubiquitin like and ribosomal protein S30 fusion)
- ROMO1 (reactive oxygen species modulator 1)
- RPLP2 (ribosomal protein lateral stalk subunit P2)
- NDUFB10 (NADH:ubiquinone oxidoreductase subunit B10)
- BUD31 (BUD31 spliceosome associated protein)
- PSMB6 (proteasome 20S subunit beta 6)

Decreased expression (7):
- UBAC1 (UBA domain containing 1)
- EEF1A1 (eukaryotic translation elongation factor 1 alpha 1)
- RAN (RAN, member RAS oncogene family)
- SORT1 (sortilin 1)
- SLTM (SAFB like transcription modulator)
- POTEF (POTE ankyrin domain family member F)
- SPACA6 (sperm acrosome associated 6)

Set: AF-42-MP86_10uM
Dose=10uM, N-(4-{5-[(cyclopropylcarbonyl)amino]-1H-benzimidazol-2-yl}phenyl)cyclopropanecarboxamide (Novartis, 2994523)
Link: https://pubchem.ncbi.nlm.nih.gov/compound/2994523
